# Nemonapride

Organism: Homo sapiens
Source: Enrichr library LINCS L1000 Chem Pert Consensus Sigs
Set type: genes differentially expressed after treatment with a drug or compound
Resource: https://maayanlab.cloud/sigcom-lincs/#/Download

Up-regulated or higher (244):
ABCA2, ACAT1, ADAMTSL3, ADCY9, ADGRF5, ADGRG2, ADGRL2, ADO, AEBP1, AGTR1, AKR1C1, AKR1C2, ALDH1A3, AMOTL2, ANXA10, AOPEP, AQP3, ARG2, ARHGEF10, ASPM, ASPN, ASS1, ATAD2, AZGP1, BAHCC1,
BARD1, BCAM, BGN, BHMT2, BMS1, BOP1, BRD4, C2CD5, CAMSAP2, CAST, CCN2, CCNF, CD320, CDC20, CEP350, CFH, CILP, CNPY3, COG7, COL14A1, COL16A1, COL4A5, COL9A2, COL9A3, COMP,
CP, CREB3L2, CREBBP, CRIP2, CRY1, CST6, CTBP2, CXCL14, CXCL6, CYP26B1, DDX1, DDX10, DEGS1, DNAJA3, DPT, DTL, DUSP3, DUSP7, ECPAS, EDNRA, EEF1A2, EEF1D, EFHD1, EHD3, ELAC2,
ELOVL4, ENPP1, EPHA3, EYA1, FASN, FBXO2, FBXO21, FBXW12, FEN1, FGL2, FIS1, FKBP11, FMO3, FRY, FRZB, FUBP3, FUT1, FZD2, GABRP, GALNT14, GAS1, GNAI1, GNMT, GOLGA8A, GOLGA8H,
GPM6B, GTSE1, GUCY1A1, HAT1, HELLS, HIP1R, HNRNPA1, HOMER2, HOXA5, HOXC10, HOXC6, HSPA1A, IGF1, ING3, INHBB, INSR, INTS13, ISYNA1, ITGA8, ITGB1BP1, IVD, KAZN, KCTD3, KIF14, KLK2,
KLK3, KRT23, LGALS3BP, LPCAT1, LRRC41, LTBP4, LY6E, MAN1A2, MAOB, MBP, MCAM, MCM5, MCM6, MCM7, MFAP4, MICALL1, MPPED2, MRPS2, MSANTD2, MSMB, NBEA, NBPF10, NCAPD3, NEFH, NID2,
NOTCH1, NOTCH2NLA, NPDC1, NPIPA1, NPIPB3, NPY1R, NR2F2, NUCLEOLIN, NUP210, NUP85, NVL, OBSL1, OLFML2A, OXA1L, PBX3, PCDH9, PDGFD, PDGFRL, PDZRN3, PGAM1, PHTF2, PIK3C2B, PLAAT3, PLXNB2, POLR3B,
PPP1R1A, PQBP1, PROM1, PRPF4, PRR11, PRRC2C, PSCA, PSMC2, PSMC5, PTGER3, PTS, PUF60, PWP1, RBM26, RBM34, RET, RFC5, RGS5, RPL10, RPRD2, RPS4Y1, RTN2, RXRA, SACS, SASH1,
SCUBE2, SDHA, SEC24B, SEMA4C, SERPING1, SETBP1, SLC20A1, SLC29A1, SLC30A1, SLC39A6, SLC4A2, SLIT2, SMARCC2, SMTN, SNX1, SORBS2, SRRT, STAG2, STARD7, SUPT16H, SUPV3L1, SUV39H1, TAGLN, TARP, TBK1,
TCTA, TENT4A, TFAM, TGFBI, THAP11, TIMP3, TMPRSS3, TOR1AIP1, TRAPPC3, TRIM14, TUBGCP3, TXLNA, TXNDC9, UCK2, USP6NL, VANGL1, WSB1, XPO7, ZBTB20

Down-regulated or lower (247):
AK4 ATF3 SRGN CA12 PHLDA2 LGALS3 CXCL8 SPP1 FAM171A1 CAMP AGR2 PLP1 GNAS PLAC8 RIPK2 CAPNS1 SDC4 TMEM230 NT5E FPR1 S100P ITK CSTA RASSF2 STAR
DLK1 ANXA1 CAMK2N1 TAL1 CEMIP TFF3 PEA15 MLF1 LASP1 COLEC12 CA2 PEG3 CARMIL1 QDPR SLPI CDKN1A LAMP3 CHIT1 HSPB1 IGFBP2 SCD TALDO1 SLC7A11 CPA3 TSPAN31
G6PD KRT19 MMP12 ADM NRIP3 PDZK1IP1 MS4A4A UCHL1 BEX1 CEACAM8 FTH1 IL2RG DIPK1A BLVRB TNIK SERPINB2 SMAGP FOLR1 SLC75A1 MAGEA6 RNASET2 DKK3 C5AR1 LEFTY1 MARCKSL1
OLR1 GM2A ANXA3 MT2A MSMO1 S100A7 DHRS3 BEX3 HPCAL1 CD69 CDH17 PSMD10 MPP1 MT1F CD52 TFDP2 NQO1 BASP1 TNNC1 CD59 SLC67A1 IFITM1 CTSZ OPTN CNN2
MT1G MGLL DOK5 ADD3 RNF167 XK DOCK2 VSIG4 PERP LY96 PLS1 CST3 FAR2 CCR7 DRAM1 SLC22A4 TREM1 NPC2 PIP4K2A TUBB2A ADA2 GYPC RGS20 GALNT12 R3HDM4
LTF CRYBG1 CSF2RB LGALS4 F3 PRAME HOPX GRAMD2B SEL1L3 MS4A3 CHI3L1 HLA-B CES2 SLC26A3 EMX2 MMP8 ACE2 MAGEA3 CD48 PPARG AREG GNG11 F2RL1 RGCC LRRC31
E2F2 RETREG1 PLAUR FABP7 ELOVL5 TSC22D1 SAMSN1 MAP1LC3B POLD4 SNCA CLC PNMA2 EMP1 RNASE6 LPL S100A10 CLCA1 AP1S2 GPSM3 ANO10 SORL1 AQP4 LEF1 CCNG1 DKK1
S100A12 SERPINB1 DRC9 MYB CEACAM5 SGK1 TNFAIP3 ALDH1A1 DDIT4 RASGRP1 SFTPA2 ALCAM PRG2 FGFR3 MT1HL1 PTX3 IL1RN CHST7 AOC1 DEPTOR LYZ ABLIM1 ERAP2 CD55 RELB
ARPC5 DIRAS3 SERPINE2 BCL2A1 PLIN3 RGS1 VAV3 CXCL10 GABRB1 PRKCQ DMBT1 PITPNC1 MALL LCK PLBD1 QPCT AKR1B10 VWF SLC39A4 GPNMB IL6ST RNASE1 LCN2 ALOX5AP CEACAM6
TIAM1 RGS10 BST1 ABCC3 MOXD1 CAPG SATB2 MAL ANXA11 TMOD1 RRAS CCL20 SELL PI3 MT1H EREG MGAM CLEC5A SLC1A3 MARCKS PSIP1 TSPAN5
